# VU-0405172-2

Organism: Homo sapiens
Source: Enrichr library LINCS L1000 Chem Pert Consensus Sigs
Set type: genes differentially expressed after treatment with a drug or compound
Resource: https://maayanlab.cloud/sigcom-lincs/#/Download

Up-regulated or higher (246):
ABCC3, ACSL1, ACTN1, ADA, ADAMDEC1, ADH1B, ADH1C, ADH7, ADIPOR2, ADORA2B, AKR1C3, ALDH1A1, ALDH3A1, AP5M1, APMAP, APOBEC3G, APOC1, ATP6V0E2, ATP9A, AUTS2, BAD, BAZ1A, BCHE, BSPRY, C1R,
C1RL, C1S, C3, CA2, CANT1, CASP3, CASP8, CCL19, CCL5, CD69, CDK19, CDK4, CEACAM5, CEACAM6, CENPE, CFB, CHI3L1, CLCA2, CLEC2B, CLIC3, COL1A2, COL3A1, COL6A3, CP, CPA3,
CPB1, CST7, CSTA, CTPS1, CTSH, CXCL9, CYFIP1, DACH1, DCLK1, DCT, DLD, DNAJA3, DNM3, DPP4, DPYD, DTX4, DUOX2, EDRF1, EFR3A, EIF2AK3, EML3, ENO2, EPHX1, ETNK1, F12,
FAM3C, FBXL14, FBXO34, FCER1A, FGG, FMO3, FOXA1, FOXG1, FSD1, GABRP, GADD45G, GALNT12, GALNT7, GANAB, GCLC, GNAS, GNE, GNLY, GOLGA4, GPR18, GRHL2, GRIA2, GZMA, GZMB, GZMK,
HLA-DQA1, HLA-DQB1, HOXB13, HPGD, IDO1, IGFBP2, IRAK3, ISL1, JCHAIN, JMJD6, KCNS3, KIF20A, KLRK1, LMNB1, LOXL1, LRBA, LRP5, LRRC31, LTF, LUM, LY6E, LYZ, MCM2, MCM6, MCUB,
MET, MGAT2, MICALL1, MLF2, MLPH, MRPS35, MS4A3, MSL1, MSMB, MUC4, MXRA7, MYO5C, MYRF, NCAPD3, NKG7, NKX3-1, NMU, NT5DC2, NUSAP1, OBSL1, OGFOD3, P2RY14, PAFAH1B1, PCLAF, PCNA,
PCP4, PDE4A, PFKM, PGRMC2, PLAC8, PLPP2, PLS1, PMP22, PODXL, POLR2I, POLR2L, PPL, PRAME, PRKD3, PRPF19, PRPF4, PUS7, PYROXD1, QPCT, RAB13, RAB27A, RAD23B, RASGRP1, REEP1, REEP5,
RGS2, RIMS3, RNF130, RNH1, ROCK2, RPL29, RPS5, RTN1, RUNX3, S100A8, S100A9, SACM1L, SCNN1A, SEMA3C, SERPINB4, SERPINE2, SETD2, SGK1, SHB, SHOX2, SIAH2, SIDT2, SINHCAF, SLC12A8, SLC16A1,
SLC1A3, SLC2A3, SLC30A5, SLC44A4, SLCO1B3, SLCO4A1, SOCS1, SORBS2, SOX11, SP3, SPEN, SPRY1, SPTSSA, SRD5A1, STARD7, STIMATE, STK38L, SYPL1, TARBP1, TARP, TASOR, TBC1D9, TBC1D9B, TCN1, TGM2,
TM9SF3, TMEM147, TMEM45A, TMSB15A, TNFSF10, TNS3, TOP2A, TPSAB1, TPSB2, TRIM16, TSC22D1, UBE3C, UBP1, USP7, VTCN1, WASF1, XCL1, YBX3, YME1L1, ZNF146, ZWINT

Down-regulated or lower (248):
SERPINE1, DOK5, MATN2, FGF1, PDZD2, THBD, RND1, RCBTB2, ARHGEF40, PCK1, NADSYN1, CXCL1, ENOPH1, FGFR1, TUBB2A, RARRES2, MAST4, PCDH9, IL6R, CDA, DGAT1, MT1HL1, CHL1, SERPINA5, PTHLH,
KIF14, HSPB1, BPHL, TJP2, SORL1, PDLIM1, COL9A1, TENT5A, KLHL21, IFI6, ISG15, ENPP1, HSP90AA1, SCRG1, DAPK1, GDPD3, BAMBI, HMGCS1, GPX7, ALDH5A1, EPN2, ARL3, ANXA1, STX16, LYPD1,
MAF, INHBA, ITGA10, S100A2, FBXL12, DLC1, PTN, MCUR1, RSAD2, NAV2, MX1, MT1H, FN1, ADD3, IFT20, VPS28, PKIA, MXRA8, COL9A2, TMBIM1, SQOR, LOXL2, THBS1, FLRT3, GPC3,
PLEKHB1, RBBP4, NINJ2, PKP1, CPE, ZC2HC1A, STK10, TRPS1, TAGLN, CRYAB, RRAGD, SCG3, NT5C2, RPS26, THBS4, COL2A1, CD36, BMP6, FBXO2, NELL1, OAS1, PMP2, ACSBG1, PLEC, LAMC2,
AP1S2, DECR1, PTPRC, NMRK1, F2RL1, DNAJC6, RAB11FIP1, HPRT1, UPP1, TF, ZNF586, MGLL, EIF4EBP1, DHRS2, PEG3, MDK, S100B, GPX3, ADGRF5, QKI, ADIRF, BPGM, CSRP1, EIF5A, FABP5,
NFU1, CLIC4, DDIT3, SERPINI1, DYSF, BRINP1, SLC75A1, COMMD3, CRISPLD2, FOSB, MGP, TSPAN3, CRABP1, TM4SF1, CDCA4, CXCL8, RRAGC, OXA1L, TECR, CHAC1, PDGFA, DLK1, CTSZ, SCUBE2, FST,
CNIH4, ADRB2, RBP4, TIPARP, CHFR, CDH11, ZSCAN18, OGA, PPARGC1A, SMAD3, PRDX2, PLK1, KLF6, CCN1, TMEM47, ALPL, LMCD1, PIPOX, CXCL14, HEPH, ATF3, SLC25A6, CPNE1, MAGED2, LAGE3,
MAP1LC3B, IFI27, SKAP2, ACKR3, ADA2, DDIT4, NOLC1, SRPX2, IKZF1, CLCN4, CNN3, AREG, VAMP8, MT1E, MCOLN1, NAP1L2, KCNJ16, SERPINA3, GRN, PCSK1N, DUSP1, TREM1, RCN3, RBP1, RCAN1,
FUBP1, PTX3, ACOT7, SRGN, FXYD1, PLPBP, PDLIM4, KIF1A, NFIB, AZIN1, TPBG, TMT1A, NUTF2, RNASET2, ACTA2, QPRT, BGN, PELI1, MNAT1, ATP8B1, CACYBP, ARMCX2, HTATIP2, INAVA, ANK2,
EXOSC8, GUK1, IFIT1, ADM, SFRP4, GAS6, SGCE, CCN2, DKK3, TUBB2B, DUSP6, RBM34, GOLGA8H, MARCKS, ID3, ATP1A2, PLLP, CBFB, GPM6B, ICAM2, OSGEP, ANXA6, ZBTB20
